Organism: Homo sapiens
Source: Harmonizome dataset NIBR DRUG-seq U2OS MoA Box Gene Expression Profiles
Set type: drug perturbation
Association: gene-drug perturbation associations by differential expression of gene following drug perturbation
Measurement: gene expression by RNA-seq

Increased expression (12):
- PSMD2 (proteasome 26S subunit ubiquitin receptor, non-ATPase 2)
- TGM2 (transglutaminase 2)
- COTL1 (coactosin like F-actin binding protein 1)
- MT2A (metallothionein 2A)
- BEX2 (brain expressed X-linked 2)
- KPNB1 (karyopherin subunit beta 1)
- CAPN2 (calpain 2)
- FHOD1 (formin homology 2 domain containing 1)
- MYCT1 (MYC target 1)
- RAN (RAN, member RAS oncogene family)
- ANXA1 (annexin A1)
- HSPE1-MOB4 (HSPE1-MOB4 readthrough)

Decreased expression (37):
KRT17 CRYAB CLU HSPB1 MFAP2 TMSB4X DNAJB2 RAB7B TNNI3 KLK6 NPPB LOXL4 SELENOW TPM1 GSTM4 P3H4 METRNL MAB21L4 SNF8 KRT75 ERG28 KRT81 CKB LMCD1 GPX4
SLC35C1 S100A10 CAVIN1 S100A2 SH3BP5 PRKCA FOLR2 SERPINE1 SMIM29 FAM89B PIGT CTXN1

Gene list: AD-53-VC77_1uM
Dose=1uM, N-[5-(1-methylcyclopropyl)-1H-pyrazol-3-yl]-5-[[(6S)-6-methyl-5,6,7,8-tetrahydropyrido[3,4-d]pyrimidin-4-yl]oxy]indole-1-carboxamide, VEGFR-2 (FLK-1/KDR) Inhibitors targeting KDR (Novartis, 56970264)
Link: https://pubchem.ncbi.nlm.nih.gov/compound/56970264
